GSE148321,GSE169423 0 V 1 PALMITIC ACID HUMAN
Homo sapiens, Enrichr library RummaGEO DrugPerturbations 2025

Study: GSE148321, GSE169423
Set type: genes differentially expressed after treatment with a drug or compound
Resource: https://rummageo.com/

Up-regulated or higher (435):
ABCA1 ABCA12 ABCA5 ACE2 ACP3 ACRBP ADAMTS17 ADAR ADARB2 ADH7 ADM AFF1 AGO4 AGPAT3 AHCYL2 AIM2 AKAP9 ALDH3B2 ALG11 ALOXE3 AMIGO1 AMPD3 ANKRA2 ANKRD29 ANKRD9
AOPEP APOL1 APOL6 ARAP2 ARHGAP24 ARHGAP39 ARHGEF37 ASH1L ATG2B ATP6V0E2 ATXN1 ATXN1L AUTS2 B2M B3GALNT2 B4GALNT2 BASP1 BAZ2B BDKRB1 BOD1L1 BRPF3 BRWD1 BST2 BTAF1 C10orf67
C1orf105 C1R C1RL C1S C3 C3orf62 CACNA1A CALCOCO1 CARD14 CARMIL3 CBX7 CCDC144A CCDC149 CCDC17 CCDC194 CCDC3 CCDC30 CCDC39 CCDC88C CCN4 CD36 CD46 CDC42BPA CDHR1 CDK19
CELSR2 CFAP44 CFB CHD6 CHMP4C CHST2 CIMAP1B CIRSR CLCA2 CLDN15 CLIP4 CMPK2 COL1A2 COL4A5 COL6A3 COPZ2 CPE CREBRF CREBZF CSTA CTHRC1 CTSF CTSK CUX1 CXADR
CXCL14 CXCL16 DAPK1 DAPK2 DGAT2 DGCR8 DGKQ DHRS4L2 DLX1 DLX2 DMPK DNAH17 DNAJC4 DNHD1 DOT1L DST DTX3L DVL3 ECHDC2 EDEM3 EEIG1 EIF2AK2 EIF4A2 EIF4G3 ELK4
EPHB3 EPSTI1 ERV3-1 ETV7 EVC EVPLL EXPH5 FAM117B FAN1 FASTK FAT2 FBXO25 FBXO32 FBXO4 FBXO9 FCSK FIBIN FNIP1 FOLR3 FXYD3 GABRE GALC GARNL3 GASK1A GBP1
GBP2 GBP5 GJB2 GJB6 GLDN GLS2 GNPTG GNRH1 GOLGA4 GOLGA8N GOLGB1 GPNMB GPR132 GRHL1 GSAP H2BC21 H3-7 HAP1 HAS3 HEATR5A HECA HECTD4 HERC1 HERC6 HLA-A
HLA-B HLA-C HLA-DQB2 HLA-F HLF HNRNPC HOXD4 HTRA1 ID1 IFFO2 IFI16 IFI27 IFI44L IFI6 IFIH1 IFIT1 IFIT3 IFIT5 IFITM1 IFITM2 IFITM3 IFNGR1 IFT140 IGF1R IGFBP7
IGIP IGSF9 INO80D IQSEC2 IRF9 ISG15 ITGB8 JHY JUND KCNG3 KCTD15 KIAA0232 KIF26B KIFC2 KLHDC7B KLHL31 KLK5 KMT2C KRI1 KRT75 LAMP3 LARP7 LGALS3BP LIG4 LMBRD2
LPAR6 LRP11 LRRC39 LRRC8D LTB4R LY6E LY6G5B LYG1 LYST MAB21L3 MAF MAFB MAN2B2 MANBA MAP3K10 MAP3K2 MARK1 MATN2 MBTD1 MC1R MCC MFSD6 MGAT4B MTHFR MXRA5
MYCBP2 MYL5 MYO16 MYO5A N4BP2L2 NAPB NBPF11 NBPF12 NCF2 NCKAP5 NCSTN NHLH2 NHLRC3 NIPAL2 NLRC5 NOTCH3 NPIPA2 NPIPA9 NPIPB4 NR1H2 NR6A1 NT5C1B-RDH14 NUFIP2 NUP42 OAS1
OAS2 OAS3 OR4D1 OR52N5 OTUD1 P2RY1 PARD3B PARP10 PARP12 PARP14 PARP9 PATL2 PBXIP1 PCF11 PCYOX1L PDCD4 PDE5A PDZD2 PEDS1 PER3 PGBD4 PGLYRP4 PHF11 PIERCE2 PIKFYVE
PITX1 PMP22 PNLIPRP3 PPFIA1 PPFIBP2 PPP1R12B PPP1R3F PPP2R2C PRICKLE2 PRPF38B PSD4 PSMB8 PSMB9 PTPN21 PTPRZ1 PURB QRICH2 RAB11FIP2 RAET1G RAG2 RAPGEF1 RASSF6 RBM41 RCAN1 RCBTB2
REL RELL1 RET REV3L RGPD2 RGS5 RIC1 RICTOR RNASET2 RNF149 RNF213 RNF217 RSAD2 RSPH3 RTP4 S100A9 SAA2 SACK1F SAMD9L SCGB2B2 SCO2 SEC14L2 SELENOM SEPTIN3 SERPINB4
SETD2 SETD5 SETDB2 SH3PXD2A SHC3 SIPA1L3 SIRPB2 SLC22A23 SLC2A11 SLC5A12 SLC5A3 SMIM29 SMKR1 SMPDL3B SNX32 SPINK5 SPINK6 SPON2 ST8SIA1 STARD5 STAT1 STAT2 STOM STX16 SYNE2
SYNPO2 SYT15B TACC2 TBC1D20 TDRD7 TEC TGFBR3 THBS3 TIGD1 TIGD5 TINCR TMED4 TMEM260 TNFSF10 TNKS2 TOGARAM1 TP53INP1 TRANK1 TRAPPC10 TRIM22 TSHZ2 TTC14 TUG1 TULP4 TYW2
UBA7 UBE2L6 UBN2 UVSSA VLDLR VPS13B VPS13C WNK4 WNT3 WNT4 XAF1 YJEFN3 ZBTB20 ZBTB22 ZBTB37 ZBTB43 ZC3H11A ZC3H13 ZCCHC14 ZNF117 ZNF251 ZNF274 ZNF382 ZNF517 ZNF532
ZNF655 ZNF774 ZNF783 ZNF846 ZNF862 ZNFX1 ZNG1F ZSCAN30 ZXDC ZZEF1

Down-regulated or lower (820):
AAAS, ABCB8, ABCC4, ABHD2, ABLIM3, ABRAXAS1, ACD, ACOD1, ACTC1, ACTN1, ADAM9, ADD2, ADGRE5, ADGRL3, ADISSP, ADPRS, AFAP1, AFAP1L1, AFG2A, AGBL5, AGR2, AGTPBP1, AHCY, AHCYL1, AIDA,
AKAP12, AKAP13, AKR1A1, AKR7A2, ALCAM, ALDH18A1, ALDOC, ALG12, ALPG, ANAPC11, ANAPC15, ANAPC7, ANGPT1, ANK1, ANKRD2, ANKRD33B, ANKS6, ANO10, ANP32B, ANPEP, ANXA2, ANXA5, AOX1, AP1M2, AP1S2,
AP2B1, AP2S1, APCDD1L, APEH, APMAP, APPL1, ARAP3, ARF1, ARF5, ARFGAP2, ARHGAP19, ARHGAP23, ARHGAP29, ARHGEF16, ARHGEF40, ARL2, ARL4A, ARL6IP1, ARMCX6, ARTN, ASCC1, ASH2L, ASIC1, ASL, ASMTL,
ASPH, AURKA, AURKB, AXL, B4GALT2, B4GALT3, BABAM2, BAHD1, BAK1, BARD1, BCAT1, BCAT2, BCL2L1, BCL2L12, BCS1L, BEST2, BGN, BOK, BOP1, BSG, BUB1, BZW2, C11orf68, C19orf33, C1QBP,
CAMK4, CAPN5, CAPNS1, CAV1, CAVIN2, CBR4, CCBE1, CCNA2, CCNB2, CCNH, CCNI, CD151, CD276, CD320, CD63, CD99L2, CDA, CDC20, CDC42EP3, CDC42EP4, CDCA7L, CDH2, CDH24, CDK16, CDK2AP2,
CDKN1C, CDKN3, CDR2, CENPV, CEP70, CERS2, CFAP126, CHCHD2, CHID1, CHPT1, CHST3, CIB1, CIMIP2C, CKAP4, CKAP5, CKS1B, CLASP1, CLDN11, CLEC1A, CLIC1, CLTB, CLU, CMTM3, CNDP2, CNTN1,
COASY, COCH, COL12A1, COLGALT1, COPA, COPE, COPG1, COPS6, COPS7A, COTL1, COX4I1, COX6A1, CPNE1, CRIM1, CRTAP, CRY1, CSRNP1, CSRP1, CTCF, CTDSP2, CTNNA1, CTNNAL1, CTNS, CUL4A, CUX2,
CXCL8, CYB561, CYB561A3, CYFIP1, CYP51A1, CYTH3, DAB2, DCAF7, DCLK1, DCLRE1B, DCPS, DCTD, DCTN1, DDHD2, DEPDC1B, DGLUCY, DGUOK, DHCR7, DHPS, DHX8, DIMT1, DISP3, DMKN, DNAAF3, DNAJC10,
DNAJC14, DNAJC7, DNAJC9, DNER, DNPEP, DOCK4, DOLPP1, DPF2, DPH5, DPYSL3, DRAP1, DRG2, DTD1, DTYMK, DUSP12, DYNC1H1, ECSIT, EEF1A2, EEF1B2, EEF1D, EEF1G, EEF2, EFCAB11, EFEMP1, EFHD1,
EFNB2, EGFLAM, EHD4, EIF3C, EIF3F, EIF3L, EIF4H, ELFN2, ELOVL1, ELOVL2, ELP5, EMC1, EMP3, ENPP1, EPB41L2, EPB41L4A, EPHA1, EPS8, ERCC1, ERGIC1, ERP29, ESYT1, ETNK2, ETV1, ETV4,
F2RL1, FADS2, FAH, FAM20B, FANCA, FARP1, FARP2, FARSA, FBL, FBN1, FBN2, FDX2, FGFR1, FGFR4, FIBP, FKBP1B, FKBP5, FKBP8, FLNA, FLOT2, FOSL1, FOXM1, FRMD5, FSTL1, FSTL3,
FUOM, FXYD6-FXYD2, G2E3, G6PC3, GALE, GALNT10, GALNT14, GALNT15, GALNT2, GALNT6, GALP, GAPDH, GARIN5A, GART, GAS2L3, GCAT, GCDH, GLG1, GLUL, GMPR2, GNAI2, GNAO1, GNAS, GNB1, GNB2,
GNG10, GPANK1, GPR176, GPR45, GPX4, GRHPR, GRK6, GSN, GSTO1, GSTP1, GTF2H2C_2, GTF3C5, GZF1, H2BC3, HADHA, HASPIN, HAUS7, HDAC3, HDGF, HDGFL3, HDLBP, HEG1, HINT1, HIPK2, HMCES,
HMGA1, HMGB2, HMMR, HNRNPA1, HNRNPA3, HNRNPAB, HNRNPC, HNRNPH3, HNRNPR, HPCAL1, HRNR, HS1BP3, HSF2BP, HUWE1, HYI, HYLS1, IAH1, IDH2, IFRD2, IKBIP, IL12RB2, IL31RA, ILK, IMMT, IMPDH1,
IMPDH2, INPP4B, INPP5F, IPO4, IPO5, IPO7, IQGAP1, IRAK1, ITGA1, ITGA5, ITGAE, ITGB5, ITGBL1, ITM2C, ITPK1, JADE1, JCAD, JPH2, JPT1, JPT2, KAT7, KCNH8, KCNMA1, KCNS3, KCTD5,
KDELR1, KHDRBS1, KIAA1549L, KIF1C, KIF24, KIF26A, KIF2C, KLHL5, KNSTRN, KRT18, KRT5, KRT7, KRT8, KXD1, L3MBTL3, LAMTOR4, LBR, LDLR, LDLRAP1, LGALS1, LIFR, LMAN2, LPAR5, LRIG3, LRRC61,
LRRC8C, LSM4, LSP1, LTA4H, LYPD5, MAD2L2, MAF1, MAGED1, MAGED2, MANBAL, MAOA, MAP4K4, MAPKAPK3, MARCKSL1, MATN3, MBOAT2, MDC1, MDFIC, MDH2, METAP1, METAP2, MGAT4C, MGMT, MISP, MLST8,
MMAB, MMP2, MOB3B, MPP3, MRM3, MRPL24, MRPL30, MRPL53, MRPS10, MRPS2, MRPS24, MRPS5, MTCH1, MTFP1, MUSK, MXRA7, MYH9, MYL2, MYO1D, MYO1E, MYORG, MZT1, NAGA, NARS2, NAV3,
NCAPD2, NCKIPSD, NCOA3, NDFIP1, NDUFA11, NDUFA13, NDUFA3, NDUFB8, NDUFB9, NDUFV1, NEBL, NECTIN3, NEDD4L, NEK6, NELFB, NEMP2, NENF, NFYA, NGEF, NHP2, NLE1, NLN, NME2, NMRAL1, NMT2,
NNT, NOC2L, NOCT, NPM1, NPM3, NR3C1, NRCAM, NRDC, NRF1, NRG1, NRM, NRP1, NRP2, NSG1, NT5C3B, NT5E, NTAN1, NUCKS1, NUDT3, NUP188, NXT1, OAZ1, OLA1, OSBPL1A, P3H2,
P4HB, PA2G4, PABPC1, PACC1, PAFAH1B3, PANX1, PAQR4, PAQR7, PAQR8, PARVB, PAX7, PCBP2, PCCB, PCNX4, PCOLCE2, PDAP1, PDE4D, PDHA1, PDIA4, PDXK, PELP1, PES1, PFDN1, PFN1, PGAP4,
PGAP6, PHF19, PHF20, PHPT1, PIAS3, PID1, PIK3R1, PITRM1, PKP2, PLCB1, PLEKHO2, PLK1, PLLP, PLP2, PLXNA2, PLXND1, PM20D1, PMEPA1, PMF1-BGLAP, PNKD, POLD2, POLDIP3, POPDC1, PPARG, PPIB,
PPP1R14B, PPP2R5D, PRAG1, PRC1, PRCP, PREB, PRKD1, PRMT1, PRMT5, PROCR, PRR11, PRR5L, PRTG, PSRC1, PTCD2, PTGER4, PTGES2, PTGS1, PTPRA, PXDN, PXMP2, PYCR3, PYGB, QARS1, RAB35,
RAC2, RACGAP1, RACK1, RAD21, RAI1, RAI14, RALGPS2, RALY, RAMP1, RASA3, RASAL1, RASIP1, RASSF3, RBM14-RBM4, RBM24, RBM38, RBMX, RCC1, RCC1L, REPS2, RERG, RFLNB, RFT1, RGS17, RHEB,
RHNO1, RHOB, RHOC, RHPN2, RNASEH2A, RNF144A, RNF150, RNPEP, RPL10A, RPL12, RPL13A, RPL14, RPL15, RPL18, RPL18A, RPL19, RPL27A, RPL3, RPL31, RPL36, RPL4, RPL7A, RPL8, RPLP0, RPLP1,
RPS10, RPS14, RPS16, RPS19, RPS2, RPS21, RPS28, RPS3, RPS5, RPS6, RPS7, RPS9, RPSA, RPSA2, RPUSD4, RUNX1T1, S100A13, SACK1C, SACK1D, SAE1, SAMD4A, SCGB3A2, SCNN1A, SCRN1, SDHA,
SEC13, SEC14L1, SEC14L2, SEC23A, SEC24D, SELENOI, SEMA3A, SEMA4F, SEPTIN11, SERF1B, SERF2, SERGEF, SERPINB7, SESTD1, SFR1, SFRP1, SGCB, SGCE, SGO1, SGTA, SH3BP4, SHISAL1, SHMT2, SIK3, SLC16A9,
SLC25A1, SLC25A10, SLC25A39, SLC25A5, SLC25A6, SLC27A4, SLC35B2, SLC37A4, SLC39A14, SLC39A7, SLC44A2, SLCO3A1, SLPI, SMARCA1, SNCB, SND1, SNRPA, SNRPC, SNRPN, SNUPN, SNX10, SNX29, SPATA33, SPINK4, SPNS1,
SPTAN1, SRI, SRPK1, SRPX, SSNA1, SSR2, SSRP1, ST3GAL1, ST6GALNAC5, STIL, STK25, STMN3, STT3A, STUB1, STX10, SUCLG2, SUMO2, SUSD3, SVEP1, TAB3, TAC4, TACC1, TAF1B, TAF6, TAGLN2,
TANGO6, TANK, TARBP2, TBC1D1, TBC1D31, TBC1D5, TCF7L1, TEAD1, TENM3, TENM4, TFPI2, THAP4, THOC5, TIMM13, TIMM50, TIMP2, TKT, TLN1, TMBIM1, TMCC3, TMED9, TMEM101, TMEM141, TMEM156, TMEM214,
TMEM263, TMEM40, TMEM92, TMEM94, TMSB10, TMTC4, TNFAIP1, TNNT1, TNPO1, TNS2, TOP2A, TOP3A, TOX4, TP53I11, TPX2, TRABD2A, TRAP1, TRAPPC2L, TRDMT1, TRIM50, TRMT112, TRNP1, TSPAN15, TSPAN17, TSPAN5,
TSPAN7, TSR2, TTC31, TUFM, TUSC3, TVP23C-CDRT4, TWF2, TWSG1, TXNDC5, TYRO3, UBA1, UBE2S, UBFD1, UBTF, UGGT1, UNC119B, UQCRC1, UQCRQ, URM1, USP22, UXS1, VAT1, VIM, VSIR, VSTM2L,
WDFY1, WDR20, WEE1, WNT10B, WNT5B, WWC2, XPC, XPO6, YBX1, YBX2, YWHAE, ZBED2, ZFP1, ZNF280A, ZNF317, ZNF442, ZNF474, ZNF654, ZNF85, ZNRD2
